Organism: Homo sapiens
Source: Enrichr library LINCS L1000 Chem Pert
Set type: genes differentially expressed after treatment with a drug or compound
Resource: https://clue.io/

Up-regulated or higher (24):
DPF2, ITFG2, MTMR8, L1CAM, PPP1CA, MARS1, BTK, CCDC144A, ARHGDIA, HAVCR1, FOXI1, NABP1, PRY, BEST2, ALG12, NR0B2, ARHGAP19, ZBTB35, PLS1, ABI2, GNL3L, C6orf62, ASPN, IQGAP1

Down-regulated or lower (26):
ACP5, ADGRE5, ADSS2, AGK, ALDOA, BTD, CCDC33, CCDC40, CDC14B, CLEC1B, CLSTN1, CNOT6, COL11A2, CRIPT, DCP1A, DCPS, DPT, EAF2, HAO2, LHX1, OXCT1, SLC37A4, SUGCT, TFDP1, TIMM17B,
UBE3B

Set: CPC004 VCAP 24H-dephostatin-10.0
